Organism: Homo sapiens
Source: Enrichr library LINCS L1000 Chem Pert
Set type: genes differentially expressed after treatment with a drug or compound
Resource: https://clue.io/

Up-regulated or higher (114):
- PYCR1 (pyrroline-5-carboxylate reductase 1)
- ANOS1 (anosmin 1)
- EPRS1 (glutamyl-prolyl-tRNA synthetase 1)
- NELL2 (neural EGFL like 2)
- FGG (fibrinogen gamma chain)
- GRB10 (growth factor receptor bound protein 10)
- THBS2 (thrombospondin 2)
- NPDC1 (neural proliferation, differentiation and control 1)
- SULF1 (sulfatase 1)
- SELENBP1 (selenium binding protein 1)
- CBS (cystathionine beta-synthase)
- LY96 (lymphocyte antigen 96)
- CTSD (cathepsin D)
- BASP1 (brain abundant membrane attached signal protein 1)
- CRABP2 (cellular retinoic acid binding protein 2)
- CTH (cystathionine gamma-lyase)
- VAMP1 (vesicle associated membrane protein 1)
- FYN (FYN proto-oncogene, Src family tyrosine kinase)
- JCHAIN (joining chain of multimeric IgA and IgM)
- GUSBP3 (GUSB pseudogene 3)
- XBP1 (X-box binding protein 1)
- ASMTL (acetylserotonin O-methyltransferase like)
- LRRC17 (leucine rich repeat containing 17)
- FBLN1 (fibulin 1)
- ALDH6A1 (aldehyde dehydrogenase 6 family member A1)
- GALNT7 (polypeptide N-acetylgalactosaminyltransferase 7)
- FKBP11 (FKBP prolyl isomerase 11)
- AQP1 (aquaporin 1 (Colton blood group))
- NPY1R (neuropeptide Y receptor Y1)
- CDC50B (cell division cycle 50 P4-ATPase accessory subunit B)
- IFITM1 (interferon induced transmembrane protein 1)
- SLC7A11 (solute carrier family 7 member 11)
- ITM2A (integral membrane protein 2A)
- PSAT1 (phosphoserine aminotransferase 1)
- PBX1 (PBX homeobox 1)
- APOE (apolipoprotein E)
- SLC67A1 (solute carrier family 67 member 1)
- NOTCH3 (notch receptor 3)
- EIF4EBP1 (eukaryotic translation initiation factor 4E binding protein 1)
- POU2AF1 (POU class 2 homeobox associating factor 1)
- ERLIN2 (ER lipid raft associated 2)
- PLCB1 (phospholipase C beta 1)
- C5 (complement C5)
- GUSBP11 (GUSB pseudogene 11)
- MZB1 (marginal zone B and B1 cell specific protein)
- VCAN (versican)
- PRAF2 (PRA1 domain family member 2)
- IGL (immunoglobulin lambda locus)
- MEF2A (myocyte enhancer factor 2A)
- THY1 (Thy-1 cell surface antigen)
- AUTS2 (activator of transcription and developmental regulator AUTS2)
- BLVRB (biliverdin reductase B)
- ASS1 (argininosuccinate synthase 1)
- NMRK1 (nicotinamide riboside kinase 1)
- BGN (biglycan)
- PHGDH (phosphoglycerate dehydrogenase)
- AARS1 (alanyl-tRNA synthetase 1)
- CHAC1 (ChaC glutathione specific gamma-glutamylcyclotransferase 1)
- SLC1A5 (solute carrier family 1 member 5)
- MME (membrane metalloendopeptidase)
- IGKV4-1 (immunoglobulin kappa variable 4-1)
- STC2 (stanniocalcin 2)
- KRT18 (keratin 18)
- ARHGEF2 (Rho/Rac guanine nucleotide exchange factor 2)
- GLRX (glutaredoxin)
- CARS1 (cysteinyl-tRNA synthetase 1)
- PLPP3 (phospholipid phosphatase 3)
- CXCL13 (C-X-C motif chemokine ligand 13)
- LOX (lysyl oxidase)
- HERPUD1 (homocysteine inducible ER protein with ubiquitin like domain 1)
- ADA2 (adenosine deaminase 2)
- NIBAN1 (niban apoptosis regulator 1)
- TALDO1 (transaldolase 1)
- IGKC (immunoglobulin kappa constant)
- CA1 (carbonic anhydrase 1)
- KRT17 (keratin 17)
- G6PD (glucose-6-phosphate dehydrogenase)
- GJA1 (gap junction protein alpha 1)
- PCK2 (phosphoenolpyruvate carboxykinase 2, mitochondrial)
- WDR45 (WD repeat domain 45)
- RPS4Y1 (ribosomal protein S4 Y-linked 1)
- RIPOR2 (RHO family interacting cell polarization regulator 2)
- IGHM (immunoglobulin heavy constant mu)
- DCXR (dicarbonyl and L-xylulose reductase)
- RPS6KA2 (ribosomal protein S6 kinase A2)
- SHMT2 (serine hydroxymethyltransferase 2)
- CST1 (cystatin SN)
- ARMCX2 (armadillo repeat containing X-linked 2)
- PDE4DIP (phosphodiesterase 4D interacting protein)
- CLEC11A (C-type lectin domain containing 11A)
- GARS1 (glycyl-tRNA synthetase 1)
- IGKV1-5 (immunoglobulin kappa variable 1-5)
- WARS1 (tryptophanyl-tRNA synthetase 1)
- RGS1 (regulator of G protein signaling 1)
- NUPR1 (nuclear protein 1, transcriptional regulator)
- GPC4 (glypican 4)
- OGT (O-linked N-acetylglucosamine (GlcNAc) transferase)
- MTHFD2 (methylenetetrahydrofolate dehydrogenase (NADP+ dependent) 2, methenyltetrahydrofolate cyclohydrolase)
- SARS1 (seryl-tRNA synthetase 1)
- SLC1A4 (solute carrier family 1 member 4)
- AKR1C1 (aldo-keto reductase family 1 member C1)
- SPTSSA (serine palmitoyltransferase small subunit A)
- CFD (complement factor D)
- TSC22D3 (TSC22 domain family member 3)
- IGLL3P (immunoglobulin lambda like polypeptide 3, pseudogene)
- MAN2A1 (mannosidase alpha class 2A member 1)
- SIRT3 (sirtuin 3)
- NEBL (nebulette)
- ATF4 (activating transcription factor 4)
- ASNS (asparagine synthetase (glutamine-hydrolyzing))
- SEL1L3 (SEL1L family member 3)
- NEAT1 (nuclear paraspeckle assembly transcript 1)
- AQP3 (aquaporin 3 (Gill blood group))
- CXCL14 (C-X-C motif chemokine ligand 14)

Down-regulated or lower (38):
NPY, SERPINE1, NRIP1, HSPB1, ALDH1A2, ANPEP, HSPA4L, FSCN1, AGPAT5, CXCL8, AMD1, SNRPB, PARP2, HSP90AA1, PPIF, DDX39A, CCL20, EFNB2, ADRB2, PLEK2, TGFBI, GPX3, LAPTM4B, C1orf116, CDC25A,
PRAME, FEN1, TFRC, ALDH1A3, CLGN, CXCL5, TUBB4B, CXCL1, PTHLH, TSPYL5, EBP, IL1R2, CDA

Set: LJP005 MCF10A 24H-vemurafenib-10
